Organism: Homo sapiens
Source: Enrichr library LINCS L1000 Chem Pert
Set type: genes differentially expressed after treatment with a drug or compound
Resource: https://clue.io/

Up-regulated or higher (38):
- ANKRA2 (ankyrin repeat family A member 2)
- AP1M2 (adaptor related protein complex 1 subunit mu 2)
- ARID1A (AT-rich interaction domain 1A)
- AURKA (aurora kinase A)
- BCKDHB (branched chain keto acid dehydrogenase E1 subunit beta)
- BMP3 (bone morphogenetic protein 3)
- BRCA1 (BRCA1 DNA repair associated)
- CA5BP1 (carbonic anhydrase 5B pseudogene 1)
- CAMK2B (calcium/calmodulin dependent protein kinase II beta)
- CAT (catalase)
- CDKN2A (cyclin dependent kinase inhibitor 2A)
- CIB2 (calcium and integrin binding family member 2)
- DDIT4 (DNA damage inducible transcript 4)
- DDX3X (DEAD-box helicase 3 X-linked)
- DEXI (Dexi homolog)
- DICER1 (dicer 1, ribonuclease III)
- DKFZP434A062 (uncharacterized LOC26102)
- DOCK6 (dedicator of cytokinesis 6)
- FER (FER tyrosine kinase)
- H3C8 (H3 clustered histone 8)
- HNF4G (hepatocyte nuclear factor 4 gamma)
- HSPH1 (heat shock protein family H (Hsp110) member 1)
- HTR5A (5-hydroxytryptamine receptor 5A)
- IGHM (immunoglobulin heavy constant mu)
- KLHL21 (kelch like family member 21)
- LMX1B (LIM homeobox transcription factor 1 beta)
- MAP2K7 (mitogen-activated protein kinase kinase 7)
- MELK (maternal embryonic leucine zipper kinase)
- MYO1F (myosin IF)
- NPEPL1 (aminopeptidase like 1)
- P4HA2 (prolyl 4-hydroxylase subunit alpha 2)
- PKLR (pyruvate kinase L/R)
- PTK2B (protein tyrosine kinase 2 beta)
- REEP4 (receptor accessory protein 4)
- SKIC2 (SKI2 subunit of superkiller complex)
- TCERG1 (transcription elongation regulator 1)
- VAMP2 (vesicle associated membrane protein 2)
- ZNF586 (zinc finger protein 586)

Down-regulated or lower (43):
ACHE, ADCY2, ADH5, ALDH7A1, ARHGAP19, ARHGAP22, ARTN, ATP2B3, CALM1, CCNC, CDC14B, CNDP2, COPS7B, COX7C, CPA2, CRYGA, CRYGB, CRYGC, DGKE, ENPP1, ETF1, EYA2, FERMT2, FUT9, ID4,
IGF1R, IKBKB, IKBKE, IL12A, JADE2, KCNA2, KEL, LHCGR, NPAS2, NPY4R, PATJ, PPID, PPIL2, PTPN13, SNHG20, TAFAZZIN, XBP1, ZNF148

Gene set: CPC007 A549 6H-BRD-K88198340-10.0
